Gene set: medrysone-2544
Species: Homo sapiens
Database: Harmonizome dataset CMAP Signatures of Differentially Expressed Genes for Small Molecules
Set type: small molecule perturbation
Association: gene-small molecule associations by differential expression of gene following small molecule perturbation
Measurement: gene expression by microarray

Increased expression (99):
MTMR8, FLJ13224, CACNA1G, PRB3, HAO2, KCNQ4, TUSC3, CCL20, IRX4, IL1RN, TOP6BL, PRMT8, BMP10, MAL, TSBP1, FLJ11292, AZGP1, PIP, CELA2A, DYRK1A, H2BC15, DCLK2, COL14A1, SLC12A7, KRTAP1-3,
GMPR, EPN3, FBXL2, TNFRSF11B, ABCB6, TRPC7, TRBC1, GRIN1, CSHL1, SIGLEC8, RAPSN, PKD2L2, MMP14, ALDOAP2, APOC4, TAAR5, ATXN3, THRA, TAGLN3, TRAPPC9, ALDH7A1, PPP1R2C, CDH5, PRB1, NFKBIB,
PAX3, GPR37, SUGCT, CCKAR, CEACAM7, RHOH, FABP7, IFITM1, PER1, EFS, CD52, ANTXR1, ZNF440, AASS, KSR1, NRG1, CD163, ALDH6A1, LOC440895, PAX8, PTGER3, KCNJ8, IDS, GABBR2, NAG18,
ACSF2, GLI2, RGS4, PALLD, KANK3, SSX1, CASS4, ODAM, TEKT2, LOX, ABI2, SPTLC3, AQP9, PSG9, GRIA3, PPP1R26, TFAP2A, G3BP1, LILRA1, IGHM, SCGB2A1, AGXT, FGFR2, CD6

Decreased expression (99):
FERRY3, RINT1, SOAT1, SLC2A4RG, ZBTB39, MCRS1, TULP4, RIDA, MRM1, FAM86B1, ABHD18, UTP20, TIMM50, QTRT1, IRAK4, UGGT1, ZNF426, ABCC4, GPALPP1, SNX5, NHEJ1, PLA2G12A, SNIP1, KATNBL1, USP5,
ITPRID2, PPP3R1, BIK, WDR18, CWF19L1, ZFTA, CHST10, TAF15, BRIX1, FIS1, TRIM16, RPL23AP7, STK25, GPS2, MECR, GDE1, SPR, PRDM13, FBXO3, COMMD8, FICD, C1GALT1C1, BBS1, STK16, PTGER2,
RANGAP1, GPHN, GMEB1, ZNF189, ST3GAL5, DNAJC7, ATAD5, RPGR, SOBP, IKZF5, TMEM131L, LINC00339, TRHDE, CEP83, SKA1, TRIM68, XPA, METTL8, LRRC42, ELP3, TUBGCP5, SLC35H1, NCSTN, PHYH, CCDC47,
MNS1, DNAJC24, AARSD1, KPNA4, NOD1, PSAT1, AP3M2, GTF2I, MUM1, CCNB1, LTB, SDAD1, SLC27A5, DNAJA2, PRMT1, UCHL5, SENP2, COA3, ZNF253, CREB3, SERPINB10, C11orf21, TSEN2, TIGAR
